Organism: Homo sapiens
Source: Harmonizome dataset NIBR DRUG-seq U2OS MoA Box Gene Expression Profiles
Set type: drug perturbation
Association: gene-drug perturbation associations by differential expression of gene following drug perturbation
Measurement: gene expression by RNA-seq

Increased expression (7):
BLVRB, TRMT112, NDUFAF8, RNF223, PSMD11, RPS13, PRR11

Decreased expression (5):
DHRS2, TSSC4, RRM1, UBA52, ACAP3

Gene set: AC-43-ZC52_0.1uM
Dose=0.1uM, (R)-OH-N-propylnoraporphine, Dopamine D1 Receptor Ligands;Dopamine D3 Receptor Ligands;Dopamine D2 Receptor Ligands targeting DRD1, DRD2, DRD3 (Novartis, 10333842)
Link: https://pubchem.ncbi.nlm.nih.gov/compound/10333842
